CPC014 VCAP 6H-hy-11001-10.0
Homo sapiens, Enrichr library LINCS L1000 Chem Pert

Set type: genes differentially expressed after treatment with a drug or compound
Resource: https://clue.io/

Up-regulated or higher (96):
TCF3, AKR1C2, PTMA, LAMP2, DOCK6, STUM, CEP72, ZNF407, INHBE, PRAMEF11, IBTK, OPRPN, CALU, COPS7B, PPP2R3B, TAF6, LOC145678, RALBP1, OPRD1, ARHGEF18, NPAS2, LPCAT4, NQO2, KCNQ2, LETM1,
NR3C1, PLSCR2, ICAM2, IL12A, CNOT7, NPHS1, MAGEB2, DLEC1, CDT1, TMEM38B, KLHL20, NPM1, RIMS2, JUN, ARHGAP19, TMPRSS3, ID4, PRDM5, PRKCI, ANKRA2, TM4SF1, ATP2B1, CYSLTR2, TCF12, ZCCHC24,
CAPN10, EZH2, ALOX5AP, CXCL2, ITCH, LAIR2, NOX4, ARHGAP22, LMX1B, PNOC, TGFBR2, EPS15, IPO7, PPIA, HTR3A, IFNW1, PPFIBP2, ERBIN, DLG3, MACO1, ELOVL6, CLOCK, HNRNPA3, ID3, MFNG,
CAD, CTNNA1, MAP4K1, COCH, IL22RA1, ALX3, ADD3, NPY, CACNA1D, AGER, TAX1BP1, FCGR2C, KCNJ3, CLCNKB, IER3IP1, ZNF492, KRT31, NTRK2, NRXN3, TM9SF1, CACNB2

Down-regulated or lower (121):
CRYGC LYRM1 DPYS EIF1 CACYBP ATP8B4 MYL9 ZC2HC1C DDOST ILRUN DCTN1 CYLD DKC1 STK25 EED CPNE1 ATXN7L1 ASIC3 BNC2 ICA1 PLEKHM1 P4HA2 ANXA11 CHRNA6 DRD3
NOSIP CCDC33 GLOD4 DUS1L DFFA ALDH4A1 FERMT2 CASP3 CAPRIN2 OXCT1 SCP2 HCG4 CD86 DLK2 CCDC40 C9 JMJD6 AGK CD59 MAP3K4 EIF4E2 CNOT4 CIAO3 WASHC5 PLS1
ENGASE CRK C8A DUSP26 ESRRA USP14 KLHL21 DAG1 EML3 HSD17B6 CD84 TGFBR2 HESX1 HEG1 ACTL7A ANKRD36BP2 SHB ATP2C1 FAM13A HTR3B HAND2 SORBS3 SMC1A IQGAP1 ASH1L
ART1 CDS1 CHMP6 ARID5B RPL39L COPB2 HLA-DMA QTMAN AKT3 LINC01565 ICAM3 H4C4 CADM3 PSMD2 TPM1 BLOC1S1 ALDH6A1 JADE2 CTNNA1 FCER1G PAK6 CASP6 FOXG1 EGFR CREBL2
DTNB FCAR GOT1 ZNF586 CRYZ CAMKK2 CROCC CEP83 HPRT1 TNFRSF21 FKBP4 CHIC2 GATA3 C2CD2 BABAM2 NGRN GPR161 MNAT1 GOLPH3L BAD CENPC
